Organism: Homo sapiens
Source: Harmonizome dataset Tahoe Therapeutics Tahoe 100M Perturbation Atlas
Set type: drug perturbation
Association: gene-drug perturbation associations by differential expression of gene following drug perturbation
Measurement: gene expression by RNA-seq

Increased expression (100):
FN1, PTK2, FAM13A, FNDC3B, KDM3A, HSP90B1, PABPC1, CDC73, PTMA, ADAM9, NALF1, ANKRD11, RBM39, HSPA5, HELZ, ATP13A3, RNF145, ACBD3, CALR, KMT2C, IGF2BP2, SLC2A3, HSP90AB1, CD109, RACK1,
KDM5B, NFAT5, P4HA1, SPTBN1, BRAF, NOS1AP, CHST11, HMGA2, DDX60, PICALM, OGA, KMT2E, MMAB, MARCHF6, ENO1, GARS1, ABL2, ANK2, MATR3, ARID4B, LAMB1, PTPRG, ARRDC3, DHX15, SPARC,
ASAP1, UBR4, GOLGA4, NAMPT, RTN4, PRKG1, KYNU, TSC22D2, YBX1, CCNL1, PDE10A, P4HB, KHDC4, RPS17, BTAF1, SERPINE1, SMURF2, EEF2, PDE4D, CDC27, B4GALT5, SREK1, CDK17, ADAMTS6, SFTPA2,
LSM14A, SIPA1L3, MON2, TMEM87A, EIF4B, FXR1, CCDC91, GPHN, PTPN12, KPNB1, HNRNPA1, TPR, RAB6A, NAV3, CRIM1, ELL2, GDNF, HIVEP2, TENT5A, MED13L, PSME4, RNASE3, GFPT1, NBAS, DSCAM

Decreased expression (100):
- ATP2C2 (ATPase secretory pathway Ca2+ transporting 2)
- ITGA2 (integrin subunit alpha 2)
- BACE2 (beta-secretase 2)
- LMO7 (LIM domain 7)
- MYO1E (myosin IE)
- SVIL (supervillin)
- GRB10 (growth factor receptor bound protein 10)
- IGF1R (insulin like growth factor 1 receptor)
- CEMIP (cell migration inducing hyaluronidase 1)
- LAMC2 (laminin subunit gamma 2)
- AKAP13 (A-kinase anchoring protein 13)
- MUC16 (mucin 16, cell surface associated)
- SEMA3C (semaphorin 3C)
- SAMD4A (sterile alpha motif domain containing 4A)
- AGAP1 (ArfGAP with GTPase domain, ankyrin repeat and PH domain 1)
- ANXA2 (annexin A2)
- ANTXR2 (ANTXR cell adhesion molecule 2)
- MCL1 (MCL1 apoptosis regulator, BCL2 family member)
- ATOSA (atos homolog A)
- NR3C1 (nuclear receptor subfamily 3 group C member 1)
- LRBA (LPS responsive beige-like anchor protein)
- SLC24A3 (solute carrier family 24 member 3)
- SLC7A2 (solute carrier family 7 member 2)
- CATSPERB (catsper channel auxiliary subunit beta)
- LGALS3 (galectin 3)
- SMOC1 (SPARC related modular calcium binding 1)
- LAMB3 (laminin subunit beta 3)
- RAB11FIP1 (RAB11 family interacting protein 1)
- RBM47 (RNA binding motif protein 47)
- IGFBP3 (insulin like growth factor binding protein 3)
- EZR (ezrin)
- CSNK1A1 (casein kinase 1 alpha 1)
- KRT17 (keratin 17)
- PITPNC1 (phosphatidylinositol transfer protein cytoplasmic 1)
- RICTOR (RPTOR independent companion of MTOR complex 2)
- ERO1A (endoplasmic reticulum oxidoreductase 1 alpha)
- PTPRM (protein tyrosine phosphatase receptor type M)
- MGAT5 (alpha-1,6-mannosylglycoprotein 6-beta-N-acetylglucosaminyltransferase)
- ITGB4 (integrin subunit beta 4)
- CDKAL1 (CDKAL1 threonylcarbamoyladenosine tRNA methylthiotransferase)
- ARIH1 (ariadne RBR E3 ubiquitin protein ligase 1)
- RAI14 (retinoic acid induced 14)
- MYO5B (myosin VB)
- DLG1 (discs large MAGUK scaffold protein 1)
- SMURF1 (SMAD specific E3 ubiquitin protein ligase 1)
- ELOF1 (elongation factor 1)
- SDC4 (syndecan 4)
- STC1 (stanniocalcin 1)
- FTH1 (ferritin heavy chain 1)
- INTS6 (integrator complex subunit 6)
- MXD1 (MAX dimerization protein 1)
- CAPN2 (calpain 2)
- PARD3 (par-3 family cell polarity regulator)
- FOXP1 (forkhead box P1)
- AK1 (adenylate kinase 1)
- MAP7 (microtubule associated protein 7)
- PRKCA (protein kinase C alpha)
- ANKRD17 (ankyrin repeat domain 17)
- STAU1 (staufen double-stranded RNA binding protein 1)
- SLC12A6 (solute carrier family 12 member 6)
- IFIH1 (interferon induced with helicase C domain 1)
- CEACAM5 (CEA cell adhesion molecule 5)
- BRIP1 (BRCA1 interacting DNA helicase 1)
- SYNE2 (spectrin repeat containing nuclear envelope protein 2)
- SEMA4B (semaphorin 4B)
- MBD5 (methyl-CpG binding domain protein 5)
- MAST4 (microtubule associated serine/threonine kinase family member 4)
- NHSL1 (NHS like 1)
- INPP4B (inositol polyphosphate-4-phosphatase type II B)
- ABHD17C (abhydrolase domain containing 17C, depalmitoylase)
- FZR1 (fizzy and cell division cycle 20 related 1)
- DHRSX (dehydrogenase/reductase X-linked)
- RALA (RAS like proto-oncogene A)
- POTEF (POTE ankyrin domain family member F)
- PTEN (phosphatase and tensin homolog)
- KLF6 (KLF transcription factor 6)
- CD55 (CD55 molecule (Cromer blood group))
- KDM6A (lysine demethylase 6A)
- ACTG1 (actin gamma 1)
- WASF2 (WASP family member 2)
- ERBIN (erbb2 interacting protein)
- RREB1 (ras responsive element binding protein 1)
- PARP8 (poly(ADP-ribose) polymerase family member 8)
- EGR1 (early growth response 1)
- AFF1 (ALF transcription elongation factor 1)
- LAMA4 (laminin subunit alpha 4)
- PARP14 (poly(ADP-ribose) polymerase family member 14)
- FNIP1 (folliculin interacting protein 1)
- RRBP1 (ribosome binding protein 1)
- MDM2 (MDM2 proto-oncogene)
- ABCG1 (ATP binding cassette subfamily G member 1)
- ATP2B4 (ATPase plasma membrane Ca2+ transporting 4)
- OSMR (oncostatin M receptor)
- CEP350 (centrosomal protein 350)
- TIMP3 (TIMP metallopeptidase inhibitor 3)
- TAOK3 (TAO kinase 3)
- SCAPER (S-phase cyclin A associated protein in the ER)
- ZBTB20 (zinc finger and BTB domain containing 20)
- MAN2A1 (mannosidase alpha class 2A member 1)
- ARHGEF4 (Rho guanine nucleotide exchange factor 4)

Set: Citalopram (hydrobromide)_NCI-H2122
Citalopram (hydrobromide) perturbation in NCI-H2122 cell line (Tahoe Therapeutics)
